CPC006 HT115 6H-BRD-A31107743-0.09
Homo sapiens, Enrichr library LINCS L1000 Chem Pert

Set type: genes differentially expressed after treatment with a drug or compound
Resource: https://clue.io/

Up-regulated or higher (103):
ABCA5, ACSBG1, ACTL8, ADCY2, ADH5, AHR, AKAP13, AQP1, ARFGAP1, ARHGAP33, ARHGEF3, ASAH1, ASIC2, ASRGL1, ATG12, ATG4A, ATP2B1, ATP2C1, BIRC7, C2CD5, C5, CARMIL1, CCR9, CDC40, CDH3,
CDHR1, CLN8, CPNE6, CPS1, CREB1, CTF1, CTNNAL1, CTSB, DBH, DBP, DECR2, DR1, DRD2, DSN1, EN1, ERLIN1, FAM149B1, FANCI, FBXO9, FOXI1, G3BP1, GRID2, HCFC2, HNF4G, HOXA2,
HUS1, IDH3A, IFT122, IMPG1, ITGA4, JPT2, KDM6A, KIAA0485, KIF20A, KLF9, LDB3, LGALS8, MEAK7, MPP3, MSX1, MVB12B, NALF1, NPRL3, NQO2, OR2J3, P2RY14, P2RY2, PCLAF, PGGT1B, PLXNA1,
PPIL2, PRPF18, PSME4, RAB11B, RAC2, RBCK1, REEP5, RELB, RPL18, SH3BP5, SLC22A1, SLC27A3, SLC29A1, SLC3A2, SNHG20, SOS2, SPAG7, SPEN, SSTR3, SYT1, SYT11, TALDO1, TANC2, TCERG1, TCF3,
TSKU, UBQLN2, ZRSR2

Down-regulated or lower (50):
- CCHCR1 (coiled-coil alpha-helical rod protein 1)
- HLTF (helicase like transcription factor)
- BIRC5 (baculoviral IAP repeat containing 5)
- GTF2E2 (general transcription factor IIE subunit 2)
- DSP (desmoplakin)
- B9D2 (B9 domain containing 2)
- UBAP2L (ubiquitin associated protein 2 like)
- IDUA (alpha-L-iduronidase)
- CAPZA2 (capping actin protein of muscle Z-line subunit alpha 2)
- FNDC3A (fibronectin type III domain containing 3A)
- HSPH1 (heat shock protein family H (Hsp110) member 1)
- ABHD6 (abhydrolase domain containing 6, acylglycerol lipase)
- ATF4 (activating transcription factor 4)
- IL16 (interleukin 16)
- BLMH (bleomycin hydrolase)
- ADCY9 (adenylate cyclase 9)
- PTK2B (protein tyrosine kinase 2 beta)
- BABAM2 (BRISC and BRCA1 A complex member 2)
- QTGAL (queuosine-tRNA galactosyltransferase)
- NOTCH1 (notch receptor 1)
- DRAP1 (DR1 associated protein 1)
- ELK4 (ETS transcription factor ELK4)
- CD24 (CD24 molecule)
- CASP1 (caspase 1)
- CCNC (cyclin C)
- APOBEC3A (apolipoprotein B mRNA editing enzyme catalytic subunit 3A)
- ATF7IP (activating transcription factor 7 interacting protein)
- ASPM (assembly factor for spindle microtubules)
- IGHM (immunoglobulin heavy constant mu)
- OR10J1 (olfactory receptor family 10 subfamily J member 1)
- MAPK13 (mitogen-activated protein kinase 13)
- MAPKBP1 (mitogen-activated protein kinase binding protein 1)
- NUCB1 (nucleobindin 1)
- ADRA1A (adrenoceptor alpha 1A)
- SPATA6 (spermatogenesis associated 6)
- MELK (maternal embryonic leucine zipper kinase)
- ADRB3 (adrenoceptor beta 3)
- LONP2 (lon peptidase 2, peroxisomal)
- PNLIPRP2 (pancreatic lipase related protein 2 (gene/pseudogene))
- LRFN4 (leucine rich repeat and fibronectin type III domain containing 4)
- IGF2R (insulin like growth factor 2 receptor)
- ATP6V1E1 (ATPase H+ transporting V1 subunit E1)
- APOA1 (apolipoprotein A1)
- PHKA1 (phosphorylase kinase regulatory subunit alpha 1)
- COPB2 (coat protein complex I subunit beta 2)
- HFE (homeostatic iron regulator)
- L1CAM (L1 cell adhesion molecule)
- RASGRF1 (Ras protein specific guanine nucleotide releasing factor 1)
- DCAF11 (DDB1 and CUL4 associated factor 11)
- ZWILCH (zwilch kinetochore protein)
